Organism: Homo sapiens
Source: BioGRID ORCS
Library: Human CRISPR Library v.1.1 (CRISPRn, knockout, Cas9)
Format: Pool, negative selection
Genes scored: 17995
Analysis: BAGEL
Hit criterion: Score.1 (Bayes Factor) > 0.0
Study: Behan FM (2019), PMID 30971826

Hits (1590):
SF3B6, SF3A3, SF1, SEC61A1, SEC13, SBDS, SARS1, SACM1L, RUVBL2, RTF2, RSL24D1, RRN3, RRM1, RPSA, RPS4X, RPS29, RPS28, RPS23, RPS21, RPS20, RPS19, RPS15A, RPS15, RPS14, RPS12,
RPS11, RPLP1, RPL7A, RPL7, RPL5, RPL37A, RPL34, RPL32, RPL31, RPL30, RPL3, RPL26, RPL23A, RPL23, RPL21, RPL19, RPL18A, RPL17, RPL15, RPL13, RPL12, RPL11, RPA3, RGPD6, RBMX,
RANGAP1, RAN, QARS1, PUF60, PSMG4, PSMD12, PSMC2, PSMB4, PSMB3, PSMA7, PSMA6, PSMA3, PSMA2, PRPF38A, PRPF31, PRPF19, PRELID1, PRAMEF6, PPWD1, PPP2CA, POLR3B, POLR3A, POLR2K, POLR2G, POLR2F,
POLR2D, POLR2C, POLR2B, POLR2A, POLD1, PMPCB, PLK1, PLGLB2, PHF5A, PHB2, PHB1, PGD, PAFAH1B1, NUTF2, NPIPA5, NOP16, NKX2-1, NIFK, SNU13, CIAO3, NAPA, NAA50, MYC, MFAP1, MED4,
MED11, MDN1, MCM7, MAK16, MAGOH, MAD2L1, LSM7, LSM3, LCE1E, KIF23, KIF18A, KAT8, IPO11, INTS9, IARS1, HMGCS1, H2BC7, HINFP, GTPBP4, GPN1, GINS4, GINS1, FBXO42, FAU, FAM86B1,
ERH, ERCC3, EIF5A, EIF4E, EIF4A3, EIF3A, EIF1AX, DYNLRB1, DTL, DHDDS, DDX56, DBR1, CTDP1, CSE1L, CRNKL1, INTS11, CPSF3, COPB2, CKAP5, CHMP2A, CDK4, CDK1, CDC7, CCT3, CCNK,
YJU2, BRF2, BCL2L2-PABPN1, BANF1, ATP6V1B2, ATP6V0D1, ATP6V0C, ARMC7, ARL2, ARIH1, ANAPC10, ANAPC1, ALG1L1P, ADAR, ACTR10, ABCE1, YRDC, YARS1, XAB2, WEE1, WDR74, BUD23, VPS28, VPS25, VCP,
VARS1, USP17L5, UFD1, UBL5, UBE2M, UBE2I, UBA52, POLR1F, TRIAP1, TRAPPC8, TOP2A, TONSL, TICRR, THOC2, TBC1D3F, SSU72, SRSF3, SRP54, SPC24, SNW1, SNRPG, SNRPF, SNRPE, SNRPD3, SNRPD2,
SNRPD1, SNRPA1, SMU1, PRELID3B, SF3B5, SF3B3, CDC27, WDR75, SF3B4, RAD51, PSMD11, U2AF1, SRSF7, PSMD3, LAS1L, TRAPPC3, UBTF, SEH1L, RPS16, VRK1, CDC16, NAPG, PSMB2, TMED10, NUP88,
MED20, MARS1, IMP3, UXT, EIF3B, DDB1, COPS5, CNOT3, NUBP1, PSMD6, NUF2, HNRNPK, EIF3CL, DNM2, SYMPK, EEF2, GSPT1, SPC25, NOP58, COPB1, RNGTT, RSL1D1, GTF2E2, POLR3H, DDX54,
ATP6V1A, TSR2, SRSF2, IGBP1, GPN2, RPL36, NAA38, CDC20, WDHD1, NUS1, CENPM, GPKOW, ATP6V1C1, RBX1, NCBP1, RPS6, RPS3, COPE, CCT8, EIF2S3, ALG2, RPS7, EIF3F, SRP19, WDR33,
EFL1, POLR1E, RPL36A, BIRC5, NCAPG, HEATR1, PKMYT1, CHCHD4, TRMT112, RPA2, CDC37, EXOSC6, PRC1, CCNA2, PSMC4, KIF11, XRN2, PSMA1, GINS2, PRPF40A, ZNHIT2, H3C13, STRAP, GTF2B, NDUFC2-KCTD14,
RPL38, SOD1, TRNT1, TUBB, COPS2, UPF1, STX5, NARS1, NCBP2, DDX49, ORC6, SUPT5H, OGT, RPS5, RPS18, RHOQ, PWP2, PRPF38B, MCM2, EFTUD2, CDK7, POTEM, PRKRA, RPA1, POLR1B,
CTCF, AURKB, RPL27A, NEDD8, FIP1L1, RACK1, TUBB4B, SNRPB2, RFC5, LSM2, TUBA1C, AARS1, PRPF8, RPS27A, KIN, SS18L2, PLK4, MCM6, TAF6, XRCC6, EXOSC3, CHMP7, H2BC3, RRS1, RGPD2,
CCND1, TUBGCP4, NOP56, HAUS1, RRP7A, SMC1A, NUP160, PES1, WDR43, LARS1, ISCU, KNL1, PPP1R10, PMF1, RPAP1, PCNA, DONSON, SAP30BP, SHOC2, COPS6, ECD, DDX11, DCTN6, CDT1, DHX37,
CHMP6, SART3, PSMD2, CPSF2, SCAP, CLP1, CDC45, BUB3, RASA4, EIF2B2, CDK9, LSM5, SNRNP25, NSL1, SLU7, EIF6, LRR1, CDC5L, GTF2A2, U2AF2, CARS1, SNUPN, RAD51C, CDK12, EEF1A1,
FARSB, ELL, ELOB, NUP85, DDX20, CDC23, RPL6, ATP5F1A, TBCD, FNTA, H3C14, PDCD7, GTF2E1, EIF3D, ALG1, DDX47, SKA1, LSM4, UTP6, SRSF1, AFG3L2, INTS2, PRMT1, RPS8, SNF8,
PSMC3, ATP6V1H, LTO1, RPLP0, SNAPC4, USP5, PSMA5, SNRNP27, RPP38, COPZ1, RPL13A, TOMM22, FDX2, EIF3I, AAMP, DMAP1, DDX18, ATP6V1E1, SUPT6H, THOC5, LETM1, RPL8, WDR77, DARS1, GARS1,
RIOK2, POLR2L, TANGO6, EIF2B3, TRIM37, NUP133, DUT, BYSL, DNAJA3, ATP6AP2, NRDE2, EPRS1, SCD, RPF2, HCFC1, PSMB1, DHX16, AP2S1, SUPV3L1, EIF4A1, AQR, DBF4, RFC2, LUC7L3, POLR2H,
LONP1, NKAP, DYNC1H1, ANKLE2, DHX15, EXOSC4, EIF2B4, UTP15, DTYMK, PMF1-BGLAP, CENPK, DDX21, COX17, SLC7A6OS, RPL10A, COPA, SNRNP200, HAUS7, SFPQ, HNRNPL, PPIL2, MED22, STAT3, UPF2, NRAS,
RPL4, ABCB7, POLR1H, MED6, ANAPC2, SMC2, INTS10, PPIL4, PSMB7, DHX8, CENPC, MFN2, TRAPPC2, MED28, TIMELESS, MTOR, GNL3, GTF3C1, ILF3, DAD1, RNF20, TIMM13, RBM17, RNF4, USPL1,
ABT1, MCM5, RBBP4, PSMG3, TOP1, ALG11, EXOSC8, PPP1R12A, LYRM4, CDC123, PCYT1A, EAPP, TNPO3, SMC4, NRF1, COPS8, DYNC1I2, RAE1, SPCS3, UQCRFS1, LCE2A, NRBP1, TTC1, TSR1, PRPF4,
WDR82, EIF1, PPAN, POLE, RPL14, RPAIN, UTP18, GMPS, DHX9, BMS1, RBBP6, NAT10, RFC3, KPNB1, COPG1, EXOSC5, PLRG1, KRTAP4-11, EXOSC9, RBMXL1, PARD3, ANAPC4, PCF11, CHEK1, PHAX,
RRP9, SNAPC3, PPP1R7, H2AC14, TTC27, H2BC15, CWC22, KARS1, NUCLEOLIN, RAD17, SNRNP70, POP4, PPP2R1A, UBA2, PSMA4, SNAPC2, MCM3AP, SGO1, URI1, ALG10, TSG101, TXNL4A, RPS9, UBE2C, INTS4,
LTV1, POLR1C, DDX10, SNRNP35, SKP1, SF3A2, RPL18, RNMT, PSMC6, PPIL1, POLR2I, NUDT21, EIF2S1, EIF1AD, PPP1R11, NEDD1, INTS15, TCP1, FARSA, ANAPC5, CRCP, INTS7, AMY1B, ATP6V1G1, RCL1,
TOP3A, PSMD14, EXOSC2, FBXW11, BUB1B, SENP6, BUD31, MEPCE, TUBGCP3, CHAF1A, USP37, CENPN, NOL10, MAD2L2, PAM16, TIPARP, POLR3K, POP1, POLR2E, MED27, WBP11, RNF113A, WARS1, DSN1, RINT1,
RPL24, NPLOC4, SYF2, PNMA6A, POP5, PSMC1, DDX24, EWSR1, NUP205, NMD3, TOPBP1, TRAPPC5, NVL, PGAM4, RUVBL1, RRAGA, MRPL34, NUP62, GEMIN8, CENPW, UTP25, WDR18, PPP1R8, ISG20L2, POLE2,
SDE2, DIMT1, WDR70, SNRPB, SPDL1, MED21, CLNS1A, GPS1, WNK1, WDR12, TARS1, PDPK1, HNRNPH1, AFG2B, CHAF1B, SNRNP40, ARGLU1, CCT6A, POLR3F, ZBTB35, CHERP, RPL7L1, RFC4, TFIP11, SPOUT1,
COX7B, CTNNBL1, GEMIN6, PCBP1, KANSL2, HAUS6, FCF1, PSMD1, FBXO5, AIFM1, GGTLC2, THOC3, MED30, CLSPN, ATP6AP1, GOLGA6A, PNO1, MED31, HSPA13, RPS13, H2BC9, POTEJ, ATP6V1D, NOL6, FECH,
YKT6, WDR7, SDAD1, ALYREF, NXT1, U2SURP, POLD2, SSRP1, EIF3E, PSMB5, NUP155, MAT2A, HAUS5, NOL9, NLE1, KRR1, UBE2S, EIF3M, KRTAP9-4, USP39, TUBA1B, VPS18, BRF1, MTREX, RRM2,
TRAPPC11, DDX39B, GTF2F2, USP7, ZNG1A, VCY, MAX, NSA2, DDOST, RABGGTB, PFDN2, UTP20, RPS24, COXFA4, POLR3E, POMP, SF3A1, BUB1, CHMP4B, CCT7, ZNF830, POLA1, GTF3A, SEC61G, DNAJC9,
UBB, AKIRIN2, GEMIN4, SON, PDRG1, RIC1, ILF2, MIS12, DKC1, KRT81, PSMD13, RRP1, CCDC174, KRTAP5-10, COX6B1, RPF1, BRIX1, SRSF11, RBM25, TTK, SRBD1, PAF1, TSLIG1, NUDC, TFRC,
SRRT, NMT1, IFITM3, RPL22, RPP14, RPLP2, BET1, YAE1, GEMIN5, XRCC5, TAF1, RPL28, ZNF207, NOTCH2NLA, RPL27, AHCTF1, NOL11, SDHC, ATP2A2, PCBP2, AURKA, MCM10, PPAT, POLA2, GMPPB,
CCNH, FCGR1BP, H2BC4, USP36, NOC2L, GNL2, PRIM1, POLD3, CDK11A, ATP5PD, FAM32A, TMEM183A, EIF3G, RMP24, LCE1F, SNAPC1, LSG1, CCDC6, PISD, ATP1A1, SRRM1, SNRPC, GRPEL1, FBL, RPP21,
HTATSF1, BRAP, MED9, ADSS2, CPSF1, TUT1, NUP214, ELOC, WDR25, YPEL5, VIRMA, PTPN23, SUPT16H, TUBGCP2, TRIM49D1, LCE1A, HNRNPU, MED12, GTF2H2C, TOMM40, HMGCR, KRTAP5-6, EIF3C, EXOSC7, SLC25A3,
RPTOR, KRTAP5-11, MMS22L, DHFR2, RRP12, POLR1A, POLRMT, INO80, NUDT4, POLR2M, ACTR2, TBCB, RTEL1, PPP1CB, ZNF407, TSC22D2, H2AC17, DDX59, UBA1, HAUS8, VPS4A, NSF, MBTPS1, RPAP2, PRAMEF5,
DAP3, GBF1, DDX41, SRP68, PRPF3, RHEB, YBX1, CIAO2B, DDX5, KRTAP21-1, ESPL1, CCDC12, DNAJC17, GTF2A1, SAMM50, PPP1R2, CNTNAP3B, TERF1, CUL3, MCRS1, LAMTOR3, MYBBP1A, KRT8, NOL7, GMNN,
TMA16, CSTF3, ORC1, RPP30, CDC73, CDC6, KRT86, NDC80, WDR36, WBP1, LCE2B, UQCR10, ERVW-1, NCAPH, CEP192, PNPT1, IL6ST, TEX10, KANSL3, TYRO3, DUXA, USP10, UQCRQ, ATP5F1D, CMTR1,
RPAP3, GGTLC1, RACGAP1, NDUFB3, KRTAP5-1, DDX27, NOP14, NOL12, TPR, TRRAP, PAK1IP1, ATP6V1F, HAUS4, DNAAF10, SEM1, MRPS34, NDE1, SLC39A10, YTHDC1, NOM1, MRPS21, PMPCA, INTS13, ELP3, LDHA,
TINF2, 729574, SMC5, MED17, MCM3, RTF1, OGDH, EIF5, CEBPZ, TUBGCP6, ZNF574, RPS25, MED10, MRPL43, NOL8, NDUFB6, COA5, DNAJC8, EXOC3, C19orf53, SMC6, PFDN6, ABCF1, KRTAP4-2, HMGA1,
PSMG2, URB1, VHL, POM121C, DSCR4, BOP1, HAUS3, PRP4K, GEMIN7, TPT1, H2BC13, PRPF18, ARPC4, DEXI, BRAT1, COQ4, CYCS, KRT6C, ELP4, DDX23, UTP14A, RPS10, MCM4, MRPL17, TUFM,
AK6, CCT2, PIK3C3, WDR55, UTP11, MRPL36, SUGP1, PCID2, CAND1, EIF2S2, ACTB, AATF, UQCRC2, SNAPC5, SRP72, PABPN1, PPA1, PPP4C, NDUFA13, EBNA1BP2, TIMM17A, NDUFA9, SRCAP, GNL3L, DHX33,
RBM48, CENPE, CDC40, SYVN1, POLR3C, RPL35, HYPK, ISCA1, ZNG1C, UBA5, NDUFB7, RNPC3, MED29, NIP7, ZPR1, PRPF6, MED14, RPL35A, DCTN5, CAB39, RMP64, SCFD1, NSMCE2, CUL1, ESS2,
CACTIN, IGF1R, SKA2, POP7, PREB, ISY1, TGS1, ZCCHC9, USP8, CRKL, RBMX2, CFAP298, ZBTB17, DDA1, CINP, CENPL, INTS3, CCNL1, RRP15, THOC7, NDUFA11, NCAPD2, DPPA3, METTL15, INCENP,
PNN, ATP5MG, RBM42, NUBP2, LSM6, NDUFC2, LYRM7, HSPE1, ORC4, VPS13D, INTS5, NCAPG2, WTAP, MRPS14, XRCC3, PRAC1, EMC7, GFER, KRTAP4-12, RBBP8, PSMD7, THOC1, SPAG5, DNMT1, MTG2,
RAC1, GOLT1B, CCT5, NUP43, MMS19, LAMTOR2, OSBP, NUFIP1, PRR13, RNPS1, PELP1, VARS2, RFC1, BCAS2, HAUS2, RPE, CDC25B, TOE1, POLR3D, ICE1, NDUFB4, ADSL, NDUFB9, PPIAL4G, MRPL58,
SF3B2, NFYC, MBTPS2, ATP5PB, NDUFS8, CTU1, RPS2, HUWE1, HJURP, STARD7, TUBGCP5, SFSWAP, TRAPPC1, TAF10, TCOF1, SSB, NOC3L, AFG2A, EEF2KMT, RPP40, NADK, GTF3C2, THG1L, GINS3, WDR73,
MRPL41, OPA1, NHP2, RBM18, RAMAC, ELP2, ING3, EXOC1, CENPI, ATP5F1C, RANBP2, SBNO1, TSEN2, CRIPTO, FNTB, STX18, PGAM1, CRCT1, POTEG, H3-4, GOSR2, SUGT1, FAF2, WDR24, SSBP1,
PYURF, NAA10, NUP93, PSMG1, ANLN, DDX52, MRPS16, BCAP31, UBE2D3, LIFR, NDUFB1, AQP7, SART1, DOHH, BARD1, TRAPPC13, POLR1D, PPAN-P2RY11, CPSF6, CCNB1, UQCRC1, BRPF1, MED7, IRS2, UBE2L3,
MEAF6, TRIM49, NDUFV1, DR1, SLBP, TIMM10, ENY2, DPH3, DHX36, ZBTB11, PABPC1, HARS1, RBM19, LCE2C, LIMS3, VTI1B, NUP107, EMC3, NDC1, SETD1A, GTF2H4, CIAO1, ERGIC2, KRTAP4-8, NOP10,
CDC26, MPHOSPH10, RABGGTA, NDUFA6, VCX, ATXN10, PTDSS1, INTS8, KIF20A, RIOK1, BIRC6, PIK3CA, PTBP1, ZNF85, SPDYE1, LCE2D, ATRIP, PZP, TARDBP, INTS14, ATP5PO, SYS1, HSPA5, BPTF, WDR3,
PAXBP1, BCCIP, TUBG1, MRPL37, BMP8A, CNOT1, PPP1R15B, GPI, DNTTIP2, YJU2B, DCP2, INTS1, H2AC16, VCX2, DHPS, PPRC1, FEN1, ELP1, XPO1, DDX46, SPCS2, TBCC, MAGEA9, LAMTOR4, NAA20,
IDI1, PGP, ANGPTL5, TTF1, RCC1, EIF5AL1, GLE1, MAGEA9B, TAF1C, UBAP1, SMG1, H2BC11, RARS1, UFL1, IFNL2, IDH3A, TRIM73, MED8, SPRTN, AVPR1A, UBQLN4, TPI1, RALBP1, NUTM2F, FUBP1,
ANAPC11, CMPK1, CTPS1, SOD2, H2BC6, RFPL4A, COX6A1, COX7C, ARHGAP11A, ZC3H8, YY1, ZNF236, OXA1L, EGR2, MED1, MAGED4, RABL2A, RUMY4, POU5F1, BTF3, NPAT, MTBP, RRP36, NOB1, ASCC3,
XRCC2, NOP53, GRWD1, CIAPIN1, IPPK, RBM39, KCMF1, ZNF492, SNAPIN, PFN1, ZC3H13, SIN3A, NCF1, LSM14A, ACTR8, MZT1, URM1, ZNF335, CSNK1A1, NDUFB2, PPIA, SPRR1B, EIF4G1, OSGEP, ZNF593,
CTAG1B, SMARCE1, PDCD11, FSAF1, RBM14, ZRSR2, CAD, KRTAP12-4, UPK3BL1, CNOT7, NUP153, NDUFS2, ZNF705D, NDUFA10, MRPS27, NSMCE3, HSPA8, MOCS3, TMEM242, NAA25, EIF3J, RPL10, LIN52, CTU2, NSMCE4A,
IGLON5, GTF2IRD2B, H3C15, TMEM41B, UBC, HSP90B1, TP53RK, CELSR2, ARCN1, GYPE, UBA6, KCNJ9, PQBP1, MRPS25, SLC9B1, ZMAT5, EFHD2, AIRIM, PNKP, NSRP1, TPX2, TUBA3D, NBAS, COG3, TEFM,
SCGB1C1, BCS1L, NDUFS5, GPN3, NUDCD3, XCL1, RPS19BP1, RAB6A, RAB10, PGK1, USP18, PIK3R4, DMRTC1, MAEA, KIAA1143, ESCO2, YARS2, KAT7, IPO13, JAK1, STIL, NPM1, CDCA8, TFB2M, LRPPRC,
SLC25A38, SMG5, SLC25A5, ALG13, ATP6V0B, TUBG2, BCLAF1, RTTN, ZNF181, GTF3C3, BDP1, MRPL35, GOSR1, PWP1, AHCY, KRTAP9-6, ZNF285, SNRPA, COIL, ZWINT, KLRC2, FZR1, MRPS26, BRD1, TXN,
TFAM, RAD21, CWC25, MRPL44, UBE2N, MRPS30, PNISR, EIF4B, TXNL4B, MRPL38, VPS35, MSTO1, MED18, TRAIP, KDM8, RPN2, GTF2H2, RAB1B, EIF1AY, FDXR, MRPL45, IPO7, USE1, H2AJ, DRD5,
GUK1, ANKRD36, DCTN2, CYP27B1, ORC3, TRIM48, TAF13, BANP, POU5F1B, RFT1, GPHRA, RAB7A, TRPM7, IMP4, DCTN3, KRT31, GLRX5, SLC33A1, AP1S2, ACTG1, PAICS, COX5A, SMARCA5, HCCS, QRSL1,
HIRA, CCT4, MRPS17, ARF4, TMEM258, TIPIN, DNAJB6, CENATAC, SCARF1, EXOSC1, PPP1CA, CDC42, FKBP1A, SACK1D, CCDC86, SLC39A7, CNOT2, MRPL23, H2BC8, PABIR1, AKTIP, CACYBP, ZNF148, NASP, UBE2G2,
TM2D2, DMAC1, CDCA5, ARL6IP6, KRTAP10-4, KIF4A, HNRNPM, BRCA1, ZNF730, SRP14, KIFBP, NXF1, UQCRB, RFPL2, HSP90AA1, MRPL9, KRTAP5-8, NFRKB, UTP3, HK2, KRTAP4-7, TTI2, RNASEK, SLC35B1, PSMD8,
PSG4, ARID2, LAGE3, ACACA, HLA-B, MRGBP, GPX4, YWHAE, PKN2, PCNT, NEIL2, UFC1, BACC1, COX8A, RNF103-CHMP3

Screen: Cell-essential genes in NCI-H2087
Genes with a Scaled Bayesian Factor (BF) greater than 0 were identified as fitness genes (hits) for this cell line in this CRISPR screen. The modified BAGEL analysis computed gene-level BFs by the sgRNAs by averaging them instead of summing them. A 5% FDR threshold was used.
Cells: NCI-H2087 (Lung Adenocarcinoma Cell Line)
Setup: Timecourse, 14 Days
Phenotype: cell proliferation
